CPC012 SKB 24H-k784-3131-10.0
Homo sapiens, Enrichr library LINCS L1000 Chem Pert

Set type: genes differentially expressed after treatment with a drug or compound
Resource: https://clue.io/

Up-regulated or higher (35):
ALDH3A2, SH3BP5, DSC2, HNRNPH2, OLFML2B, ARHGAP19, CXCR1, MTCL1, BDH2, GYS1, TJAP1, DNTTIP2, APEX1, ITGA2B, CRTC3, ANK2, MELK, ITCH, CRY2, AAK1, DDX3X, NOX4, CCND1, MAPRE3, KRT19P2,
ABCA1, CLCN3, ALPK1, FKBP1A, PTK2B, EVI5, PRPF18, POLD4, TCP10L, ASMTL

Down-regulated or lower (107):
- ACKR4 (atypical chemokine receptor 4)
- ADH5 (alcohol dehydrogenase 5 (class III), chi polypeptide)
- ADO (2-aminoethanethiol dioxygenase)
- AIMP2 (aminoacyl tRNA synthetase complex interacting multifunctional protein 2)
- AKAP8L (A-kinase anchoring protein 8 like)
- AKR1C3 (aldo-keto reductase family 1 member C3)
- AKT1 (AKT serine/threonine kinase 1)
- API5 (apoptosis inhibitor 5)
- APRT (adenine phosphoribosyltransferase)
- ARHGAP33 (Rho GTPase activating protein 33)
- ARID1A (AT-rich interaction domain 1A)
- ARL2BP (ARF like GTPase 2 binding protein)
- ASAP3 (ArfGAP with SH3 domain, ankyrin repeat and PH domain 3)
- ATF4 (activating transcription factor 4)
- ATG3 (autophagy related 3)
- ATG4A (autophagy related 4A cysteine peptidase)
- ATP6V0E1 (ATPase H+ transporting V0 subunit e1)
- ATXN7L1 (ataxin 7 like 1)
- AURKA (aurora kinase A)
- AVEN (apoptosis and caspase activation inhibitor)
- BAD (BCL2 associated agonist of cell death)
- BCLAF1 (BCL2 associated transcription factor 1)
- BMP1 (bone morphogenetic protein 1)
- BRD4 (bromodomain containing 4)
- CALM1 (calmodulin 1)
- CCDC25 (coiled-coil domain containing 25)
- CCDC91 (coiled-coil domain containing 91)
- CCL8 (C-C motif chemokine ligand 8)
- CD24 (CD24 molecule)
- CD55 (CD55 molecule (Cromer blood group))
- CD7 (CD7 molecule)
- CDC14B (cell division cycle 14B)
- CDH6 (cadherin 6)
- CIB2 (calcium and integrin binding family member 2)
- CLEC7A (C-type lectin domain containing 7A)
- CMPK1 (cytidine/uridine monophosphate kinase 1)
- CNOT3 (CCR4-NOT transcription complex subunit 3)
- CNOT8 (CCR4-NOT transcription complex subunit 8)
- CPNE3 (copine 3)
- CRB1 (crumbs cell polarity complex component 1)
- CREBBP (CREB binding lysine acetyltransferase)
- CRYZ (crystallin zeta)
- CYP2A7 (cytochrome P450 family 2 subfamily A member 7)
- CYSLTR2 (cysteinyl leukotriene receptor 2)
- CYTH1 (cytohesin 1)
- DECR2 (2,4-dienoyl-CoA reductase 2)
- DHRS12 (dehydrogenase/reductase 12)
- DPYD (dihydropyrimidine dehydrogenase)
- EPS8 (EGFR pathway substrate 8, signaling adaptor)
- ESRRA (estrogen related receptor alpha)
- FNDC4 (fibronectin type III domain containing 4)
- GPATCH8 (G-patch domain containing 8)
- HAX1 (HCLS1 associated protein X-1)
- HBB (hemoglobin subunit beta)
- IFI44L (interferon induced protein 44 like)
- IFT122 (intraflagellar transport 122)
- IGFBP1 (insulin like growth factor binding protein 1)
- IGFBP2 (insulin like growth factor binding protein 2)
- IGSF9B (immunoglobulin superfamily member 9B)
- IKBKE (inhibitor of nuclear factor kappa B kinase subunit epsilon)
- ISG20 (interferon stimulated exonuclease gene 20)
- ITGB3 (integrin subunit beta 3)
- ITGB5 (integrin subunit beta 5)
- ITPR1 (inositol 1,4,5-trisphosphate receptor type 1)
- KDM6A (lysine demethylase 6A)
- KIF5C (kinesin family member 5C)
- KIFBP (kinesin family binding protein)
- KIR2DL2 (killer cell immunoglobulin like receptor, two Ig domains and long cytoplasmic tail 2)
- KLK10 (kallikrein related peptidase 10)
- KLK2 (kallikrein related peptidase 2)
- LILRB2 (leukocyte immunoglobulin like receptor B2)
- LINC03124 (long independently transcribed non-coding RNA 3124)
- LRRC15 (leucine rich repeat containing 15)
- LSM5 (LSM5 homolog, U6 small nuclear RNA and mRNA degradation associated)
- MYCBP2 (MYC binding protein 2)
- NCKAP1 (NCK associated protein 1)
- NPBWR2 (neuropeptides B and W receptor 2)
- NPEPL1 (aminopeptidase like 1)
- NPHS1 (NPHS1 adhesion molecule, nephrin)
- NPHS2 (NPHS2 stomatin family member, podocin)
- NR2F6 (nuclear receptor subfamily 2 group F member 6)
- NRCAM (neuronal cell adhesion molecule)
- NRG1 (neuregulin 1)
- NRXN2 (neurexin 2)
- NUP98 (nucleoporin 98 and 96 precursor)
- PIGB (phosphatidylinositol glycan anchor biosynthesis class B)
- PMP22 (peripheral myelin protein 22)
- PNLIPRP2 (pancreatic lipase related protein 2 (gene/pseudogene))
- PPAT (phosphoribosyl pyrophosphate amidotransferase)
- PPP4C (protein phosphatase 4 catalytic subunit)
- RAB11B (RAB11B, member RAS oncogene family)
- RARB (retinoic acid receptor beta)
- REEP4 (receptor accessory protein 4)
- SKP1 (S-phase kinase associated protein 1)
- SLC5A6 (solute carrier family 5 member 6)
- SRC (SRC proto-oncogene, non-receptor tyrosine kinase)
- ST3GAL6 (ST3 beta-galactoside alpha-2,3-sialyltransferase 6)
- TCF20 (transcription factor 20)
- TCF3 (transcription factor 3)
- TESK1 (testis associated actin remodelling kinase 1)
- TJP1 (tight junction protein 1)
- TLK1 (tousled like kinase 1)
- TRIM13 (tripartite motif containing 13)
- ZNF821 (zinc finger protein 821)
- ZNF83 (zinc finger protein 83)
- ZNF862 (zinc finger protein 862)
- ZNF91 (zinc finger protein 91)
